Organism: Homo sapiens
Source: Enrichr library LINCS L1000 Chem Pert
Set type: genes differentially expressed after treatment with a drug or compound
Resource: https://clue.io/

Up-regulated or higher (180):
ABHD4, AKAP13, AKR1C1, AKR1C2, AKR1C3, APOD, ASS1, BCL6, BRD4, BTG1, C14orf132, C1R, C1RL, CALCOCO1, CAMLG, CBLB, CCNB1IP1, CCND3, CCNG1, CD163, CD55, CDIPT, CEBPD, CLEC2B, CLEC7A,
CP, CREG1, CRISP3, CTDSP2, CTSB, CTSS, CXCL5, CXCL8, CYP1B1, DAPK1, DBT, DIAPH2, DNAJC12, DUSP4, EGR1, EIF2S3, EIF3E, EIF3F, EIF4B, ELF1, FAXDC2, FOLR1, FOXO1, FOXO3, FOXO4,
FZD5, GAB2, GABARAP, GABARAPL1, GBP2, GCC2, GLRX, GLUL, GPNMB, GRN, GULP1, H2AC25, H2AC6, H2BC5, H3C10, HBP1, HECA, HLA-E, HSD17B11, IFI6, IFITM1, IGBP1, IGF1R, IGFBP2, IGHM,
IL6R, IRS2, ISCU, ISG20, ITM2B, KLF5, KLF9, KLHL24, LETMD1, LMOD1, LTA4H, LXN, MAOA, MAPKAPK2, MCOLN1, MEIS1, MFGE8, MKRN1, MXI1, N4BP2L1, NAMPT, NAP1L1, NAV2, NBPF10, NBR1,
NDRG1, NEAT1, NFIL3, NFKBIA, NNMT, NOP53, NR4A2, NUMA1, NUPR1, OXA1L, PAEP, PBXIP1, PDCD4, PDK4, PER1, PHF21A, PIK3IP1, PKIG, PLEKHA5, PLIN2, PLPP3, PNRC1, POLR1D, PRUNE2, PSAP,
QARS, RAB31, RAMP1, RARRES1, RB1CC1, RELB, RETREG2, RGCC, RGS2, RPL28, RPL36, RRAGD, RUNX3, S100P, SARAF, SAT1, SCAMP1, SDCBP, SELENBP1, SELENOP, SERPINF1, SIDT2, SLC35E2B, SNHG32, SOD2,
SOX4, SPON1, SPON2, SQSTM1, SRGN, ST13, ST6GALNAC2, STAT1, STAT3, SULT1A1, SYF2, TFPI, THEMIS2, TKT, TMT1A, TNFSF10, TPP1, TSC22D1, TSC22D3, TUBA1A, UBR2, VAT1, VPS51, WDR19, WDTC1,
WT1, YPEL5, ZMYM2, ZNF277, ZNF91

Down-regulated or lower (121):
ACOT7 ADRB2 ALDH1A3 APBB2 ARHGAP29 ASF1B AUTS2 AXL C1QTNF3 CBFB CCNA2 CD69 CDC25A CDC42 CDC6 CDCA4 CENPU CEP55 CKS1B CNN3 COL1A2 CRABP2 CRYBG1 CSE1L CTPS1
CYCS DKK1 DTL EFNB2 EIF4E EIF4EBP1 ELP1 EMG1 EMP1 EPHA2 EZH2 F3 FABP5 FEN1 FGFBP1 FOSL1 FSCN1 G0S2 GATM GINS1 GINS2 GTF2A2 HMGCS1 HNRNPAB ICMT
ITGA6 KANK1 KDELR3 LIMA1 LMNB2 LRRC17 LRRC59 MALL MAP4K4 MCAM MCM10 MCM3 MCM5 MCM6 MELK MRTO4 MSMO1 MYBL1 MYCBP NAV3 NDUFAF3 NME1 NT5DC2 PBX3 PCNA
PDGFA PDIA4 PEA15 PHB1 PHLDA1 PHLDA2 PI3 PLAU PNP POLE2 PRSS23 PSMD2 QDPR RAD51C RANBP1 RAP1GDS1 RPA3 RRM2 S100A2 SCML1 SKP2 SNRNP25 SOX11 SOX9 SPC25
SPP1 SQLE SRM SRSF3 SRSF7 STMN1 SYNCRIP TBC1D9 TIMM8B TK1 TM4SF1 TOX3 TRIP13 TSC22D2 TSPAN13 TUBB2A TUBB3 TUBB4B UAP1 VRK1 ZWINT

Set: LJP006 HME1 24H-NVP-TAE684-3.33
